Gene list: CPC014 MCF7 6H-ei-346-10.0
Species: Homo sapiens
Database: Enrichr library LINCS L1000 Chem Pert
Set type: genes differentially expressed after treatment with a drug or compound
Resource: https://clue.io/

Up-regulated or higher (67):
CREB1, ARID5A, ATG4B, DICER1, MELK, TRIM13, HSPH1, CDV3, UBE2C, CCR3, UBE2L6, SNX6, DVL1, SNCA, NUSAP1, JUN, AKAP8L, EML3, BSPRY, ERGIC3, HSP90B1, NUCB2, REX1BD, SH3BP5, FGF5,
ATP6V1E1, SYNGR3, INVS, AMZ2, CCL25, PTK2B, SSBP2, SLC52A1, INTS9, ALDOB, DBH, ZXDB, DCAF10, ERLIN1, PHGDH, CDHR1, PGAM1, C2CD5, ESR1, FNBP1, UBE3B, RNF34, CHMP1B, ABCF2, BTN3A3,
C11ORF48, MAIP1, ZXDC, CNPY2, AURKA, CCDC144A, AP2S1, ZNF586, CLDN7, ASRGL1, B3GALT1, DTL, NREP, ADH5, AKR1B1, RITA1, KNL1

Down-regulated or lower (56):
- CHKB (choline kinase beta)
- TMCO1 (transmembrane and coiled-coil domains 1)
- AFF1 (ALF transcription elongation factor 1)
- IDH1 (isocitrate dehydrogenase (NADP(+)) 1)
- ALDH9A1 (aldehyde dehydrogenase 9 family member A1)
- ARID5B (AT-rich interaction domain 5B)
- CCDC33 (coiled-coil domain containing 33)
- CD3G (CD3 gamma subunit of T-cell receptor complex)
- ANO10 (anoctamin 10)
- SPAG7 (sperm associated antigen 7)
- PPP1R17 (protein phosphatase 1 regulatory subunit 17)
- NT5DC2 (5'-nucleotidase domain containing 2)
- CXCL2 (C-X-C motif chemokine ligand 2)
- DCP1A (decapping mRNA 1A)
- CCDC40 (coiled-coil domain 40 molecular ruler complex subunit)
- GINS3 (GINS complex subunit 3)
- ADAMTS7 (ADAM metallopeptidase with thrombospondin type 1 motif 7)
- ALDOC (aldolase, fructose-bisphosphate C)
- CPOX (coproporphyrinogen oxidase)
- PRAMEF11 (PRAME family member 11)
- DCPS (decapping enzyme, scavenger)
- BTN2A1 (butyrophilin subfamily 2 member A1)
- B3GNT1
- IDH2 (isocitrate dehydrogenase (NADP(+)) 2)
- SMIM7 (small integral membrane protein 7)
- CLDN18 (claudin 18)
- ITPR1 (inositol 1,4,5-trisphosphate receptor type 1)
- CDH9 (cadherin 9)
- KCTD12 (potassium channel tetramerization domain containing 12)
- HNRNPDL (heterogeneous nuclear ribonucleoprotein D like)
- SNTB2 (syntrophin beta 2)
- GPR161 (G protein-coupled receptor 161)
- CALU (calumenin)
- AGPAT1 (1-acylglycerol-3-phosphate O-acyltransferase 1)
- NUMA1 (nuclear mitotic apparatus protein 1)
- ALDOA (aldolase, fructose-bisphosphate A)
- CLEC1B (C-type lectin domain family 1 member B)
- CD4 (CD4 molecule)
- SESN1 (sestrin 1)
- TMEM97 (transmembrane protein 97)
- NRXN1 (neurexin 1)
- CRYZ (crystallin zeta)
- YRDC (yrdC N6-threonylcarbamoyltransferase domain containing)
- H2BC8 (H2B clustered histone 8)
- NOSIP (nitric oxide synthase interacting protein)
- NUP188 (nucleoporin 188)
- NR3C1 (nuclear receptor subfamily 3 group C member 1)
- FAM184A (family with sequence similarity 184 member A)
- CLCN6 (Cl-/H+ antiporter 6)
- SYNRG (synergin gamma)
- CENPS (centromere protein S)
- ABHD5 (abhydrolase domain containing 5, lysophosphatidic acid acyltransferase)
- MSX1 (msh homeobox 1)
- DDX47 (DEAD-box helicase 47)
- DYRK1B (dual specificity tyrosine phosphorylation regulated kinase 1B)
- CACNB2 (calcium voltage-gated channel auxiliary subunit beta 2)
